MCF7 RUCAPARIB 1ΜM 24H
Homo sapiens, Enrichr library Sciplex Drug Perturbation Signatures 2025

Set type: genes differentially expressed after treatment with a drug or compound
Resource: https://jaspar.elixir.no/

Up-regulated or higher (499):
CSDE1 USP7 RPS6 ZNF609 RPL12 TFAP2A SESN2 PTMS SLC9A7 EP300 RALGAPA1 NBEAL1 SFSWAP CEP15 SMC5 GNB1 PIP5K1A SERP1 FAM20B RRM2 GRB2 TRIM16 DAD1 RNF19A WDR26
DCP2 ZFR ABCC1 TMTC3 VEZF1 EID1 BSG CADPS2 AP2S1 CST3 RFX7 RPL29 CASD1 CAMTA1 MACF1 MFN1 BEND7 TPX2 REV3L KIAA1549 IQGAP1 DHX32 RNF213 USP8 NEK10
UBE2B AKAP9 PRPF40A UBL4A CREB1 EIF3G SNX17 LDHA RPL35 ZNF804B IDS GEMIN5 TOM1L2 CPT1A FLNA DYNLL2 SAMD4B URGCP CSE1L FAM222B FOS MRTFA HIVEP2 VAV3 WDR41
SLC11A2 ZMYND8 PLIN4 VPS72 GSE1 GPC6 MAU2 EIF3A TAOK1 RPL13A AHCYL1 PKM ARHGAP12 ATMIN CD2AP SHISA9 DDOST COX5B SDF4 ABCA12 EIF2AK1 PRKAR1B SOX4 ATP5F1B RPS6KB1
INPP4B TEAD1 SAMD12 BMPR1B RAB31 UBQLN1 DCUN1D2 UBL3 UBR5 LPP ACTG1 NEK4 POC1B RNF13 COG4 CSTPP1 TPT1 TAPBP FNBP1 FKBP15 NDUFB2 KIAA0513 PSMC5 TMEM64 MBNL1
CDK4 NDUFV3 MEF2A ATRNL1 DSTN ATRX HMCN1 RPS4X SLC19A1 LRBA TSLIG1 PXDN ALS2 HNRNPK KIAA1217 NMT2 TBX2 LRP1B PAPOLA RPL31 SNX6 CLTC SLC30A5 TMBIM6 PLEKHA1
HIF1A RNF10 UBA52 EIF4G3 SEC31A AZIN1 RPL26 NOL10 ADGRV1 EIF3H IGSF1 HNRNPH1 UTRN ZYG11B ZNF43 CTSD DAZAP2 DCUN1D4 MMS19 RPS23 NECAB1 ATP5MC2 ZNF33A CBR4 GMPS
SF3B1 PSME1 RIN2 ZNF133 GXYLT1 AKAP13 TBCA BBX RPLP0 ATP5F1E ARHGAP32 SLCO3A1 MARVELD2 HSPB1 NCAM2 ATP5MC1 PPFIBP1 MPP2 NEDD8 RPL36 GNPNAT1 TENT2 CKS2 RPS9 INVS
FAM120AOS CD24 TIMP3 MKKS WDR25 KDM5A PARN PTGES3 SLC39A6 LNX1 TSTD1 SMAD5 BRWD1 IP6K2 KYNU RPS17 LAPTM4B RACK1 HSPD1 TPD52 SLC4A2 ABL2 ABAT KDM5B KTN1
SYNJ2 TLK2 TOP2A GIPC1 CARM1 MACC1 PSMA5 KPNA2 RORA RPL7A TOPBP1 LMBR1 MYOF PTMA GNAS YWHAZ MAP2K1 NUP153 RPL37 TMEM150C METTL15 LARS2 TNPO1 GNPTAB TMEM41A
ZNF217 MACROD1 KLF3 KRT8 AARS1 TNFRSF10B ARFGAP2 JUN ARPC2 TMEM120B RUBCN YWHAB CENPB TSC22D2 MTDH MARK2 CDPF1 PSMD6 NFE2L2 TTC28 NFATC2 RPL28 SUCLG1 MINK1 RPS29
KRT80 PDS5B MAN1A2 RPL6 TPCN1 CCNB1 UBXN7 DECR1 PALS1 CDK5RAP2 GOLGA2 CXXC5 ARID2 SNRNP200 CLDN4 ZNF704 WDR73 COA1 CACUL1 IRS1 DCTN1 TMEM245 TATDN1 RPS21 GSK3B
PPP1R12A ANKIB1 TRIM37 AFAP1 FUT8 AREG MAZ MDM2 ZNF83 SNF8 RPL15 RHPN2 RPL10A FOXN3 RHOD LURAP1L EIF5B ADARB1 TTC7A NR6A1 TADA3 RPS3 MRPL37 SEM1 RBBP6
SNX2 RARG FOXP1 ARID1A CCND1 MAP3K3 PHIP SARS2 FGD4 ARMH3 ZBTB11 RPL8 PPL PSMA4 CPEB3 RPS12 PGR LGALS3 RPS27 TFAP2C RPS5 PRRC2B B4GALT1 RPL7L1 H1-10
TM7SF3 MZT2B GPRC5A RPS2 CUEDC1 RERG TMSB10 SULF2 SLC35E3 RPL37A DSCAM RGS6 AGR2 FBH1 SIL1 ANP32A GALNT6 COPA RPS11 NDUFA1 EVL RPS15 COBLL1 ARID4B SRPK2
AOPEP ARL15 DLGAP4 METTL2A OGA PRR11 DSTYK IDE GNAI2 KIF27 SMAD3 PHF12 CD58 CSNK1G1 FTH1 KIF1B ITPRID2 SPECC1 ADRM1 ELK4 SERINC5 VPS8 PSMB5 AVL9 BAZ2A
TM9SF4 AGPAT3 FBXW8 NECTIN1 ATP9A CDC14A ELOF1 ZFAND3 ARPC5 DTNA XIAP DCAF7 TRIP11 OXA1L ZNF141 RNF150 RNASE7 RPLP1 ZFP90 FAM168B PCYT1A TM9SF3 EPCAM ZFAND6 EXOC2
PACS1 PCBD1 RAB3GAP1 SCFD1 THBS1 USP3 PTBP3 SERF2 DBF4 EIF5 H3-3B TUBD1 CEMIP2 EIF2S3 HOMER1 SETD2 NAALADL2 PCSK2 DAND5 TANC2 TUBB CYP1B1 SYT12 NHP2 STOM
SLC25A25 RPS16 MRPL13 OSBPL9 CAMK1D KIF16B SERGEF EEF1A2 SOS1 CENPF RNASEH2C ERBB3 FHIT NAV1 TANC1 EEF1D ESR1 PSMD1 HELZ HIPK2 ANXA11 SMARCD2 MORF4L2 FARP1 IGFBP5
SEZ6L2 ASXL2 RPS8 RARS1 VMP1 PABPC1 STK26 SLC7A2 BCAS3 SIPA1L1 QPRT WWC2 HACD3 CDK19 GRHL2 RPL11 UQCRC2 ATP2B1 EXOC4 XRN1 SLC31A1 AP1S3 APPBP2 CBFA2T2

Down-regulated or lower (498):
EIF2AK2, COPE, KIF11, SNX4, BBS4, ATP8B1, PSPC1, CCDC47, TBC1D22A, KRT19, TRPM7, DIP2A, NALF1, PGCKA1, TFF1, EIF4G1, NFATC2IP, MAP3K1, TFRC, DPP8, SYT10, ANKRD11, RSBN1L, ECPAS, PLOD2,
MLEC, MSH3, CADM1, USP21, DDB1, CELSR1, POLA1, DOCK4, CDC42SE2, INTS8, HUWE1, THRB, EIF3B, PRPF6, TBCK, SND1, SLC24A3, SRGAP1, PIK3C2A, ARSG, KRT10, NCOA2, OPHN1, DNAJC5, CDH18,
EXOC6B, MECOM, ERBIN, GPATCH8, TIAM1, BLTP2, TXN2, MYBL1, LAMTOR1, MUC5B, PIK3R1, DCPH1, SRP72, EEF2K, STXBP5, CNKSR3, SEMA3C, CLASRP, RNF121, CCSER1, BCL2, MRPS27, TRIO, OTUD4, CMTM8,
GLE1, GDNF, NSMCE2, STAU2, PARP9, ENOSF1, FBXL20, JAK1, GLI3, PRKRIP1, CRTC1, SPTBN1, DEPTOR, SMG6, STK24, MED13, HP1BP3, ROCK2, ANKS1B, ZNF638, CD164, PAN3, NFAT5, BCAS1, IGF1R,
SNX5, ITSN1, UBE3C, OPA3, PRAG1, HIVEP3, PPP2R3A, FBXW11, SETD7, DCDC2, LRPPRC, NCOR1, NGLY1, RNF168, BUD23, FAM120A, PIP4K2A, EARS2, DNAJB6, FOXO3, JARID2, DYNC1H1, ERLIN1, GLYR1, MARCHF5,
ACTN4, ADD1, RGS17, SLC43A2, ARFGEF1, TBC1D16, TBL1XR1, BAIAP2L1, GTF3C2, OST4, SETDB1, ST6GALNAC2, MAP7, PDCD6IP, ARFGEF3, ALCAM, ALDH18A1, HEATR6, ATP11C, RC3H1, COG5, NUP98, SPNS1, PREX1, GPD2,
NUP58, HDAC8, PKIB, SDK1, UBR3, FAF1, LARGE1, ECHDC2, MIS18BP1, PMEPA1, ESYT2, PIEZO1, EPHA6, VDAC2, HSP90B1, DENND4A, RBM14-RBM4, SOS2, WWOX, CUX1, SLC38A2, WWC1, RNGTT, RPL36A, NOP58,
PBRM1, CERT1, DNAJC1, PTRH2, NOS1AP, GFRA1, ELP4, NUP210, DHTKD1, ELP2, TYW1, CNOT10, CDK13, GREB1, PCNX4, ZMYM2, KDM2A, RAPGEF2, TAX1BP1, SKA2, FOCAD, ZNF431, CD151, TMPRSS4, SYTL2,
CAMKMT, THSD4, NPAS3, XPO5, TRPS1, PITPNA, SPATA2L, HOOK2, DSPP, RBPMS, IMMP2L, TNRC18, PI4KA, PPP2R5C, TMEM164, BRCA2, CDON, TMEM59, COX8A, PDLIM5, SMARCC1, AK1, FZR1, IQANK1, DENND2C,
PARD6B, PRELID2, POLR2A, CC2D1A, SMG1, TRIM33, RTN3, EIF4B, BRIP1, IFI27, UBR4, PSD3, SLC25A24, SREBF2, USP34, ASAP1, PRKCI, PLXNA4, RIGI, CALR, DNAJC11, IDI1, ZMIZ1, TET2, ARMC9,
SLC25A26, MCFD2, UBE3A, NRG3, KAT6B, PRPF3, DPYD, DLGAP3, TRA2A, MAP4K3, SAPCD2, PRC1, SPPL2A, SASH1, PCNX2, PLEC, CFAP161, CARS1, ETF1, ATAD2, XPR1, FRYL, LRP10, LGALS3BP, PTCD3,
PTPRS, EPB41, PCNT, WWP1, RABEP2, PSMD8, USP6NL, MAN1A1, PITPNC1, PKP4, AKAP11, RGS12, ATP8A2, ACSL3, SMYD3, TESK2, NT5C2, RAPH1, HS3ST3A1, GLG1, HNRNPA2B1, CTCF, FMN1, PDS5A, UGDH,
HSPA8, FBXL17, PAFAH1B1, ZIC1, FREM2, MED13L, BRCA1, XBP1, ARID4A, TM7SF2, FANCA, PPIB, SCAF11, FDPS, WWC3, TOR1AIP2, COMMD10, RBM6, TBC1D5, NPRL3, HNRNPD, REEP5, TPD52L1, DRC8, PAWR,
EMP2, PUM1, ARID1B, PTPRG, SSBP1, LYPD6B, COPS3, IRX3, NEK7, ZNF106, TMEM44, MYO1E, TIMP1, FLOT1, CCDC170, TBK1, GMDS, RANBP9, RUNX1, CAPZB, AHNAK, ESCO1, NDUFAF2, MBTD1, NUP214,
TTF2, HNRNPC, FBXW7, SYTL4, GPS1, TTC27, SAR1A, SCAF8, AGO2, ZNF791, APBB2, CLSTN2, FNDC3A, KANSL2, KIF5C, TRAPPC9, SPIDR, TAF1, TRIM14, ARFIP1, ABCA5, WIPF2, DMPK, SVIL, SMC4,
CKAP5, LLGL2, PPIA, ARF1, IDH2, HSDL2, PTPRJ, USP32, NF2, YY1AP1, PRKAR2A, ADCK1, ECE1, EEIG1, FNBP1L, SACK1B, R3HDM1, RAD9A, SRGAP2, ZNF675, DNM2, TTC17, ELF2, SQLE, ATP6V1H,
ATP6AP1, CLDN7, CDC42BPB, LDLR, CHD4, ERC1, SCAI, ENPP1, GREB1L, MSI2, KIAA0232, AGAP1, HGSNAT, RAD51B, NSD2, SYNE2, SLC38A10, OGG1, GAPDH, MKI67, ZNF367, ARHGAP24, KIF14, SRSF4, SMURF1,
GATAD2A, HACD2, SEC11A, ZBTB7A, GLCE, SLC25A2, MICAL3, TCF7L2, PPP1CA, EEIG2, GAN, PPP6R3, ZFHX3, SLC25A21, CREBBP, CRYBG1, LRP11, MALRD1, LCORL, MGAT4A, ARHGAP5, MBOAT1, ENSA, DHX57, LDLRAD4,
RERE, SLMAP, NPLOC4, SERPINA2, PCNX1, ADIPOR2, BTAF1, RILPL1, ZXDC, SSR1, BPTF, GDI2, SRSF3, SRRM2, PDZRN3, PTPN2, ITGB4, CMIP, NPNT, BIRC6, RBM39, STAT1, BMPR2, LRIG1, SLF2,
PHKA2, GNA14, MREG, NUP62, ZNRF1, PCDH7, RNF216, PRKCE, FLNB, JMJD1C, RASSF8, RPRD2, PPDPF, KCTD3, MGMT, DLG1, SMIM44, GAPVD1, CANX, POLA2, G3BP1, STK38, CENPP
